# BRD-K89637567

Organism: Homo sapiens
Source: Harmonizome dataset LINCS L1000 CMAP Chemical Perturbation Consensus Signatures
Set type: small molecule perturbation
Association: gene-small molecule associations by differential expression of gene following small molecule perturbation
Measurement: gene expression by L1000 assay

Increased expression (284):
FAT1, NBPF10, ADNP2, NINL, USP16, RPGR, CA5B, CES3, FGD6, CD5, EGLN3, CABIN1, SLC16A4, ATP1B3, MCM3AP, AHNAK, PI15, PSME4, ANGPTL4, USP34, DNAI4, DDX21, BRD4, EEF1A1, RBM26,
LRRFIP1, BRWD1, ITPR1, NEK11, ARHGAP32, AKAP13, BCLAF1, UGGT1, MID2, PTPRK, GAL3ST1, AEBP1, GSPT1, BZW1, RANBP2, CALCOCO2, HIP1R, TAOK3, SON, TSGA10, OPHN1, DDX18, ATP1B1, ZNF507, PCNT,
GTF2H2B, PNN, ENAH, PHKA1, SEMA5A, PKD1P1, CS, EZR, DRC4, SLC26A10P, KHDRBS1, TRIP12, DLG5, BAZ1A, DNMT1, SNX1, SCUBE2, MAGI2, ALK, ZNF211, DCT, FAM184A, RALGAPB, RPS11, PDE8A,
CLUHP3, DHX40, DIP2C, SF3B1, RARS1, ZNF654, LAMA1, DCLK1, PNMA8A, KPNA6, NT5DC3, KIF13A, ENTREP1, MICAL3, ARL4C, PPP1R9A, TOP2B, ZNF280A, PIEZO1, RBM25, RHPN1-AS1, NONO, SNX29, CD9, INSL4,
RAB36, EIF5B, U2SURP, POM121L9P, CFAP44, OGA, HNRNPU, RORA, MFSD6, LOC155060, ZSCAN32, EIF6, ADPGK, EPS8, MYCBP2, NPIPA1, RPS6KB1, NBEA, SORCS3, GGA2, TTC21B, ZNF43, IFNA10, AFF4, IKBKB,
HUWE1, CELF1, RAPSN, ZC3HAV1, GJA1, CSNK1A1, ZNF273, BECN1, WSB1, PARD3, UTY, LUZP4, THSD7A, IKZF2, PLCH1, SETD4, TNR, FLRT1, SIDT1, EPS8L1, ASPH, HNRNPH1, SNRNP200, RBM4, RBMS2,
TJP1, SMOX, TCF7L1, BCO1, SEMA6A, ELOVL5, EML4, CSGALNACT1, CHD4, BCR, DGKD, EP400, LRBA, MAPK10, COL21A1, VSTM4, MAPK1, SLITRK2, TMEM135, ZNF107, IFNA17, LEF1, PEX11A, ARNT2, TAX1BP1,
RNASEL, HSF4, PIK3IP1, CUX1, EXPH5, CORO7, NTRK3, USP9X, MYO10, C22orf46P, S100A10, TRIM66, CCT8, LRRC8B, ZNF83, MAFG, PATJ, INSIG1, CREB3L2, CSNK2A2, UBE4A, IGF2R, UBE2O, ROCK1, PILRB,
COL1A2, RGCC, JAK1, KTN1, GRK3, TRRAP, CCL14, PRPF40A, RAD54L2, HNRNPDL, DDX5, SMO, RASGRF1, GABBR1, CELSR1, TMEM131, UBXN4, DIDO1, RAPGEF2, SLC7A1, PHLPP2, TMEM248, CACNB2, TPR, SPP1,
AFF1, RTN4, ZNF506, ZNF195, CNOT1, CEP350, AGBL2, ZNF3, ZBBX, HSPA9, THOC2, FRY, HNRNPA1, FNBP1L, IGFBP5, DHRS2, ZNF671, MREG, CD44, CTNNB1, ZSWIM8, FRK, MAN2C1, TYK2, ANKRD17,
CIT, HSP90AA1, WASF2, SDCBP, SCD, GNA14, NASP, SLC16A10, SUSD5, CATSPERB, CA9, PRODH, SMARCA5, TTC9, ZC3H13, RPS3A, SPAG9, SCD5, TGFA, DZIP1, RO60, TCF20, ABCC1, ERCC3, PACRG,
NPEPPS, ACTL8, NOTCH2NLA, SNTB2, PSMD12, PRSS23, SEC63, CREBZF, CANX

Decreased expression (264):
TBCC, DLGAP5, SLC10A3, SIRT5, BST2, GAMT, TBCCD1, LAGE3, NAA10, TNNT3, FAM3A, KLHDC3, RNASEH2A, OXT, UROS, ICAM3, GJB1, BRSK2, UBL4A, PNPO, MRPL2, FLRT2, MEA1, GET3, HAUS7,
TMEM187, GCNT4, ST7L, C4BPB, CDH8, SUPT3H, GCDH, PQBP1, ACOT8, CRP, EMC6, RNF5, H2BC11, GREM2, CINP, APOA1, TRIAP1, OPA3, APOO, FANCA, TNNI2, SLC25A11, NDUFB7, TMEM11, PSMB10,
CDKN2B, RTL8C, PNPLA3, MAG, MILR1, PKD1L1-AS1, FARS2, C9, CSF3, IDH3G, ECHS1, CCDC28B, OTULINL, AK1, FIBP, HUS1, PFN1, TNFSF4, MYH1, C1orf50, APOC3, CLEC4A, CUEDC2, NDUFS7, MEST,
UQCRC1, TMEM160, MCTS1, MIIP, TASL, PRPS1, ALDH6A1, MRM3, LSM4, CNPY3, KCNH6, NACA2, SAC3D1, SAA3P, MYBPC2, GABRR2, RYR1, TTR, NHERF2, OR2H1, PDLIM1, JPH3, CSTF3, SPRYD7, STON1,
VNN1, FKBPL, ZPR1, HSD17B8, VPS52, SERPINA1, EDIL3, MYL6B, DNASE1L1, KRTAP1-1, KCNB2, SLC12A8, MYH13, NR1I2, CXCR2, SLC25A21, NGRN, PPID, HNF4A, MRPL24, NABP2, HAX1, SERPINC1, VPS72, CACNA1S,
SSNA1, CDYL, FANCE, ALKBH4, EMD, FABP1, MYO19, POP5, NME8, AKIP1, RABEPK, PRPF38B, TMEM115, CAMKMT, NPC1L1, PPA2, ECSIT, TFEC, THYN1, AKAP4, DHPS, BTN3A3, WDCP, TSPAN8, ANGEL2,
RBM48, ICOS, MYH2, PIN1, ANK1, ATP5IF1, PSME2, LSM7, ARL6IP4, PRDX2, RPL10L, ANKRD53, HCN2, PANK4, AOAH, LY6H, AURKAIP1, MRPS18A, COPS6, GCHFR, LHPP, EXTL3, SIRT4, JUNB, PFDN6,
APOA4, MSRB2, CAV3, PDCD1LG2, ATG101, RPS27L, EPHX1, BABAM1, FOXA2, PRR16, HIKESHI, DSG2, ATP10B, CLCN1, CTNS, C9orf40, FAM174C, OTOR, S100A13, HTR1F, SCN5A, GADD45GIP1, GATC, TMBIM4, LY6G6D,
STAC, FAAP24, IL15, FRS3, ACTL7B, RIC8B, PSRC1, KLF12, FAM50A, TAX1BP3, INSL3, NDUFA3, TOP3A, IPCEF1, SYT5, ONECUT2, CNKSR1, VBP1, TBC1D29P, MECR, H2BC15, CELP, KDM8, MIA2, ASB9,
SELENOW, COMMD9, ASGR1, CCDC22, RAD51D, GLRX2, GPR32, CYC1, ESRRA, GLP2R, DTYMK, MYL9, DHODH, SDHAF1, ZBTB18, TLL2, APOB, MGMT, CREB3L1, RBFOX1, DRAP1, MLX, HSPA1A, NHP2, ACTN3,
SMC5, ENDOG, PHF24, KRT12, CORO2B, ELP4, DRG2, APOF, RMND5B, IBA57, SOAT2, ENOX2, MPG, DACT1
